Organism: Homo sapiens
Source: Enrichr library HDSigDB Human 2021
Set type: gene signatures collected for Huntington's disease research
Resource: https://www.hdinhd.org/

Genes (232):
A2M, ABCA2, ACAD8, ACOT7, ACP1, ADAM23, ADD1, ADORA1, AGAP2, AGPAT3, AJAP1, AKAP1, AKT2, ANP32A, ANP32CP, AP2B1, AP3D1, APBA2, APLP2, APOOL, ARF1, ARHGAP26, ARHGAP35, ARHGDIA, ARHGEF2,
ARHGEF4, ARID1A, ARIH2, ASB1, ATP2A2, ATP6V0A1, BCL2L1, BIN1, BRSK2, BSG, BTBD2, CACNB1, CACNG2, CDC37, CDK10, CDK11A, CDK11B, CDK16, CELSR2, CENPT, CEP68, CHKA, CLASP2, CLPTM1, CNOT3,
CNOT8, CSNK1A1, CSNK1D, CSNK2A1, CSNK2A3, CTNNA1, DAPK3, DCN, DHX30, DST, DTX3, EDC3, ELMO2, ETV1, EVL, EXOC7, FADS3, FBXW7, FHL1, FLII, FN1, FOXO3, FSCN1, FUS, FZR1,
GALNT2, GAS7, GDE1, GLYR1, GNB1, GPC1, GPR137, GRIN1, GRK2, HNRNPC, HNRNPCL1, HNRNPCL2, HNRNPCL4, HNRNPU, HSF1, HSPD1, HUWE1, IDH3A, IFRD1, ILRUN, IQSEC1, ITPR1, JPH3, KCNJ9, KPNA6,
LAMP1, LARP1, LARP4B, LIMCH1, LIMK1, LMO2, MACF1, MAP1B, MAP2K2, MAP3K12, MAP3K7, MAP7D1, MAPK8IP1, MAPK8IP2, MAPK8IP3, MAPRE2, MAPT, MAZ, MFN2, MIA3, MLXIP, NBN, NCDN, NCOA1, NFYC,
NOLC1, NONO, NUCB1, NUMA1, NUP62, NUP98, OGA, OGT, OPRL1, ORAI2, P4HB, PDE4A, PDE4B, PEA15, PEDS1, PEDS1-UBE2V1, PEX5, PI4KB, PICALM, PIP4K2B, PIP5K1A, PKD1, PLCL2, PMS2, POLR2E,
POLR2J, POLR2J2, POLR2J3, POM121, POM121B, POM121C, PPP2R5D, PRKACA, PRKDC, PRPF31, PTP4A2, PTPN11, PTPRF, PTPRN2, RAB3GAP2, RABEP1, RALGDS, RANBP3, RANGAP1, RAP2A, RAP2B, RBM5, RBMS1, RC3H2, RERE,
RGS5, RNFT2, RTF1, SCAMP5, SCN2B, SENP3, SH3GLB2, SHC1, SIK3, SIRPA, SLC25A28, SLC2A14, SLC2A3, SLC6A7, SLC6A8, SLC7A8, SLCO2B1, SMARCA4, SNCA, SPG7, SPOCK2, SPTBN1, SRSF1, ST3GAL2, ST6GAL1,
STMN3, STX16, SYT5, TGOLN2, TLE4, TM9SF4, TMEM259, TMEM59L, TMEM63A, TNK2, TNPO2, TOM1L2, TPGS2, TPP1, TPPP, TRAPPC10, TSFM, TSR3, TTPAL, TUBA3C, TUBA3D, TUG1, U2AF2, UBE2G2, UBE3B,
UBE4B, UBTF, VAMP1, VAMP3, VPS39, WDR91, ZER1

Set: Genes Down-Regulated In HD Grade 0 Markers In Human Frontal Lobe BA4 (HG-U133A) GSE3790
Study: GSE3790
